Organism: Homo sapiens
Source: Enrichr library LINCS L1000 Chem Pert
Set type: genes differentially expressed after treatment with a drug or compound
Resource: https://clue.io/

Up-regulated or higher (25):
- ABL1 (ABL proto-oncogene 1, non-receptor tyrosine kinase)
- ADH5 (alcohol dehydrogenase 5 (class III), chi polypeptide)
- ANXA2P2 (annexin A2 pseudogene 2)
- ARHGAP28 (Rho GTPase activating protein 28)
- BATF (basic leucine zipper ATF-like transcription factor)
- CA12 (carbonic anhydrase 12)
- CACYBP (calcyclin binding protein)
- CBFA2T2 (CBFA2/RUNX1 partner transcriptional co-repressor 2)
- COL1A1 (collagen type I alpha 1 chain)
- CRTC3 (CREB regulated transcription coactivator 3)
- CRY2 (cryptochrome circadian regulator 2)
- DLGAP4 (DLG associated protein 4)
- DSG2 (desmoglein 2)
- DUSP22 (dual specificity phosphatase 22)
- EP400 (E1A binding protein p400)
- FBXO11 (F-box protein 11)
- FZD1 (frizzled class receptor 1)
- GCLC (glutamate-cysteine ligase catalytic subunit)
- GMNN (geminin DNA replication inhibitor)
- HNRNPL (heterogeneous nuclear ribonucleoprotein L)
- MYDGF (myeloid derived growth factor)
- NAXD (NAD(P)HX dehydratase)
- NOLC1 (nucleolar and coiled-body phosphoprotein 1)
- NOTCH1 (notch receptor 1)
- SMC1A (structural maintenance of chromosomes 1A)

Down-regulated or lower (6):
CALHM2, ITCH, KCND3, MICALL1, OXCT1, TBC1D1

Gene set: CPC001 PC3 24H-mibefradil dihydrochloride-10.0
